Gene list: CPC006 HCC515 6H-as605240-10.0
Species: Homo sapiens
Database: Enrichr library LINCS L1000 Chem Pert
Set type: genes differentially expressed after treatment with a drug or compound
Resource: https://clue.io/

Up-regulated or higher (30):
- SLC25A46 (solute carrier family 25 member 46)
- ARL2BP (ARF like GTPase 2 binding protein)
- AHNAK (AHNAK nucleoprotein)
- DCAF11 (DDB1 and CUL4 associated factor 11)
- FAM120A (family with sequence similarity 120 member A)
- GOLGA1 (golgin A1)
- COCH (cochlin)
- CCR3 (C-C motif chemokine receptor 3)
- SHTN1 (shootin 1)
- DRD1 (dopamine receptor D1)
- INTS9 (integrator complex subunit 9)
- HOXA11 (homeobox A11)
- ERG28 (ergosterol biosynthesis 28 homolog)
- HHEX (hematopoietically expressed homeobox)
- POLD4 (DNA polymerase delta 4, accessory subunit)
- CHD2 (chromodomain helicase DNA binding protein 2)
- CRB1 (crumbs cell polarity complex component 1)
- HRH3 (histamine receptor H3)
- PRL (prolactin)
- MELK (maternal embryonic leucine zipper kinase)
- NTRK2 (neurotrophic receptor tyrosine kinase 2)
- ABHD2 (abhydrolase domain containing 2, acylglycerol lipase)
- TFCP2 (transcription factor CP2)
- COQ8A (coenzyme Q8A)
- IL16 (interleukin 16)
- ATOSB (atos homolog B)
- GUCY1B1 (guanylate cyclase 1 soluble subunit beta 1)
- BCAT2 (branched chain amino acid transaminase 2)
- BTF3P11 (basic transcription factor 3 pseudogene 11)
- CFHR4 (complement factor H related 4)

Down-regulated or lower (74):
AAK1 ABCA5 ABCA6 ACSBG1 ADAM23 AKR1B1 ALG12 AMACR APMAP ARHGAP25 ARHGAP33 ARHGAP35 ASAP3 ASMT ASPH ATP2C1 BHLHE40 CA4 CARMIL1 CASP10 CCDC15 CCR9 CD24 CDC14B CEP76
CLEC7A DNTTIP2 EDRF1 EIF4B EIF5A EPHA3 FAM149B1 FAM153A FBXO11 GNA11 GPD2 GPR161 GTF3C2 H2BC8 HBB HDAC6 HFE HLA-DMA HLA-DRA IFNA2 IPO13 ITGA5 ITGA6 LINC01565 MTCL1
NALF1 NPRL3 NRCAM PLCE1 PNLIPRP2 PPIC PRPF18 PSORS1C2 RFX5 RUVBL1 SH3BP5 SLC1A4 SMNDC1 SOS2 TMEM230 TRAPPC6A UTP25 ZNF783 ZNF79 ZNHIT2 ZNHIT3 ZNHIT6 ZSCAN12 ZYX
